# SUMO1

Organism: Homo sapiens
Source: Harmonizome dataset CM4AI KOLF21J CRISPRi Gene Perturbation Atlas
Set type: gene perturbation
Association: gene-gene perturbation associations by differential expression of gene A following perturbation of gene B
Measurement: gene expression by RNA-seq

small ubiquitin-like modifier 1. This gene encodes a protein that is a member of the SUMO (small ubiquitin-like modifier) protein family. It functions in a manner similar to ubiquitin in that it is bound to target proteins as part of a post-translational modification system. However, unlike ubiquitin which targets proteins for degradation, this protein is involved in a variety of cellular processes, such as nuclear transport, transcriptional regulation, apoptosis, and protein stability. It is not active until the last four amino acids of the carboxy-terminus have been cleaved off. Several pseudogenes have been reported for this gene. Alternate transcriptional splice variants encoding different isoforms have been characterized. [provided by RefSeq, Jul 2008] (NCBI Entrez Gene Database, 7341)

Increased expression (218):
RNF17, TUBB8, DBH, TMPRSS11A, IL17B, C11orf16, ANGPTL5, SERPINE1, SLCO1C1, EIF3CL, C10orf90, NR1I2, DYDC1, MYZAP, IZUMO3, CDH5, SLC2A5, PODNL1, PTK6, C1orf146, POU4F1, ADH6, NOP56, DNASE1L3, C1orf141,
CD69, SHCBP1L, TEX13B, CRX, RBPJ, SLC22A13, ANKK1, CTRL, SPDYE11, ENPP6, OR2B6, CACNG1, MFAP5, DIRAS2, TNIP3, STYXL2, NFAM1, ASB17, REN, PNISR, SULT1A4, MAGEA2, KCNJ9, MTTP, CCL5,
OTUD6A, AZGP1, TNFSF15, SPINK4, NOTCH2NLB, GBP6, ROPN1B, ACER1, FRG2C, FIMP1, CYP2C8, OR1C1, TMEM44, MYEOV, ARX, STING1, C4orf54, ZNF593OS, STPG3, UBE2L5, H2BW2, ODAPH, CCDC187, PLAAT4, DEPP1,
ZNF705D, ABCA8, OSTN, TPTE, UROC1, PTP4A1, CHRD, IFIT2, TMEM95, KLHL33, PCDHA2, NKX3-2, SNCA, GJD4, PRDM7, ASIC4, FOXK1, NPIPB8, GDF7, SAA1, CDKN2C, CCR8, CCR3, NRN1, PNOC,
S100Z, CGB7, SLC36A3, CHRM4, VWA7, IL19, TEKT1, MLC1, PKM, CHRNA6, C4BPA, PTPN7, CTXN3, DMRT1, ADAM20, ZXDA, OR2V2, ADGRA1, LCN1, CST7, IL21R, TDRD10, SOWAHD, PKDREJ, NPHS2,
IL36R, OR2T12, TMEM51, PRSS54, SLFN12L, C9orf57, KCTD2, MMP12, HIGD2B, TSPAN19, SLC22A7, FAIM2, MYL4, SERPINB3, WNT10B, OR2B11, ETV2, NPY2R, TEX29, ZNF831, NLRP14, IL2RB, OXT, MISP, GNRH2,
KRTAP5-2, BTBD19, IL33, LHX3, LHX2, MYOZ2, MYOZ1, NLRP6, PFN2, ZC3H11B, NKX6-1, IGIP, CD22, ZAR1, GLYATL1, ZEB1, CPHXL2, PTPN21, CCDC25, ERICH6, HAUS5, CDC25B, GMPR, CSTF3, BBS5,
KPTN, EPB41, LOXL4, MTHFD2L, CCDC85C, ADAMTSL2, REEP1, SLC6A1, ZBTB12, DRC8, PRDM5, CECR2, UHRF2, TSPAN15, UCMA, XK, ARF6, MTERF1, TRAF2, KBTBD6, RASSF9, SEC14L1, CFAP20, TCP1, COG1,
SCD, RHOXF1, BMP6, AKAP8, ARHGEF40, OR2A12, ADH5, PLPP3, KDELR1, LDHA, PICALM, MIX23, PSMD6, ARAP3, RELL2, ELP1, TMEM231, DEMA1

Decreased expression (124):
SUMO1, INVS, ADRA1A, SEC63, WDR44, CALCRL, CHN1, CPTP, HYOU1, R3HDM1, SLC23A1, OXTR, VPS11, ZNF469, GPR3, SUOX, TNFRSF25, CLYBL, ART4, MAP1B, KHDC1, JMJD7, SERF2, A1BG, MARCHF9,
C16orf54, CENPL, MICAL2, ALDH8A1, PLCXD3, SMCO3, ULBP3, FXYD2, CD109, NAPSA, PFN4, SLA, ABCG4, LEFTY1, KCNIP3, SLC10A6, MAN1B1, TTLL2, ROBO4, LRRC61, PAX7, ASGR2, GABBR2, RAB44, RHOXF2,
AMBP, SHOX2, FAM229A, EXTL1, CERS6, AQP8, LCN2, AANAT, TRADD, HNRNPK, KLK10, C22orf42, KCNV1, KCNK7, CCER2, TSKS, ACE2, ZNF534, SMTNL1, SERPIND1, MESP1, ANO3, MBOAT4, APOBEC3G, DRD3,
SCYL2, SPATA24, LTB4R, XYLT2, FBXW10, SAFB2, IFTAP, SYT14, YTHDF2, ZNF260, SDHAF1, ZNF34, TIMM50, VAT1L, CHAMP1, C2orf81, OR4D1, HYLS1, SDHAF3, TRIM3, MACROD2, KCNJ2, ZNF628, S1PR5, SLC9C1,
CNP, ZYX, GRWD1, ACOT13, LGALS8, HNRNPA1L3, ADAM9, MRPL36, LCP2, TSLIG3B, PCDHB10, IER5L, GPR183, RFX4, LEKR1, OPA3, MAGEA4, KCNQ1, DIO2, CNPY2, MISFA, ABCC4, CRELD1, ZIC3
